SENP5
Homo sapiens, CM4AI KOLF21J CRISPRi Gene Perturbation Atlas, Harmonizome

Up-regulated genes (258):
GSTM5, NUTM2F, RSPH10B, SP7, ARHGEF10, IBSP, ARHGEF16, GYPB, CDX2, TSSK4, DCSTAMP, CALHM5, SPDEF, PDK4, KCNA6, PRRT1B, RNF17, PNLIPRP2, HAMP, ATP6V0D2, GNAT3, HTR3C, RFC5, SLC18B1, CAPN13,
CLASP1, RYR1, C1GALT1C1L, RTP4, RBBP8NL, MAB21L1, ZNF74, SEPTIN8, PMEL, MPIG6B, CDIN1, ATP6V1H, ADGRF4, KRT10, PCSK5, SELPLG, SIGLEC16, RNF224, GDAP1, TAL1, SIGLEC11, CHRM1, FBXW5, LTF, ENPP7,
TMIGD3, LOC124903233, KLF17, GOLGA8K, TM4SF1, PODN, SLC22A13, SYMPK, NRN1, KIAA1755, HTD2, TNFSF8, TIMD4, HKDC1, RPE65, OTX2, CLRN2, GTF3C4, CMTM2, LRRC49, LRRC8B, CFAP107, SLC39A5, FBXW4, MS4A15,
AMDHD1, AQP7, KLRF2, FOLR1, RDH8, SSTR1, TRIM10, MEP1A, HCRTR2, PIGB, GOLGA7B, DMRTC1B, ICAM2, TERT, RAX, RAB36, NGB, IGF1R, TTC33, CLBA1, CDK5R1, IFIT1B, GREP1, GREM2, HBM,
TNFAIP8L2-SCNM1, PRR29, FETUB, H4C12, ACTR6, CD48, KCNU1, GABRR1, TBPL1, EN2, VWA3B, THSD8, RIPK3, BTLA, SLITRK2, ASCL5, TYR, MORC1, NUTM2B, FBXL8, TRIM50, HNF1B, PLA2G4D, ALOXE3, ADAT3,
SLC5A8, ZAR1L, BCDIN3D, PLAAT2, PKP1, EBF2, CTSE, TCP11X2, WDR43, SLC31A2, KLHL41, TLNRD1, S100P, TCN1, FOXD1, NMUR2, PRPH, BTG4, TCL1B, SAMD7, LDB3, NPAP1, TG, REEP1, APOF,
IL25, GPD1, MBNL3, CNTN6, ETV2, ZNFX1, PITX2, PDRG1, KIF15, GALNT15, CRYGN, CHIC2, H2BC1, PAGE1, DYNLT4, PGR, PTGS2, KCNC2, HHIPL2, INPP4B, SLC6A18, MUC7, TDRD9, MRC1, C11orf87,
MUC17, SH3PXD2B, OTUD6A, KCNK3, GPR149, LRRC32, GSC, DNAJC1, CLGN, ASB9, HPCAL1, SPDYE6, EGR3, RS1, CD14, RPRD1A, TMEM119, ECH1, DIO3, PAX7, FXYD2, PCNP, CSAG2, TTC23L, C5,
NUDT7, LRTM2, TBC1D26, SLC10A5, SEPTIN12, LOC124901449, SLC17A3, HOXD11, CYLC1, SSTR3, H1-4, ISL2, C7orf33, MYOM3, SLC25A51, AQP1, GYS2, LY6K, DUOXA1, TMEM270, ELANE, DRD5, VSIG8, LST1, RAB8B,
SLC1A5, CLEC20A, HSP90B1, EMP1, VWA7, C3AR1, SLC22A8, ADHFE1, PTGFR, FECH, KRT86, C6, SLC6A20, SMIM17, APOH, GPT, IKZF4, CFB, RRAD, CFAP184, KCNS2, ARMH2, RAB11FIP4, ADGRG7, CCDC9B,
CGB2, ARR3, TBL1XR1, CCR3, SLC46A2, TPRX1, PLK5, TLX2
